Gene list: ROR2
Species: Homo sapiens
Database: Harmonizome dataset LINCS L1000 CMAP CRISPR Knockout Consensus Signatures
Description: receptor tyrosine kinase-like orphan receptor 2. The protein encoded by this gene is a receptor protein tyrosine kinase and type I transmembrane protein that belongs to the ROR subfamily of cell surface receptors. The protein may be involved in the early formation of the chondrocytes and may be required for cartilage and growth plate development. Mutations in this gene can cause brachydactyly type B, a skeletal disorder characterized by hypoplasia/aplasia of distal phalanges and nails. In addition, mutations in this gene can cause the autosomal recessive form of Robinow syndrome, which is characterized by skeletal dysplasia with generalized limb bone shortening, segmental defects of the spine, brachydactyly, and a dysmorphic facial appearance. [provided by RefSeq, Jul 2008] (NCBI Entrez Gene Database, 4920)
Link: https://ncbi.nlm.nih.gov/gene/4920
Set type: gene perturbation
Association: gene-gene associations by differential expression of gene A following perturbation of gene B
Measurement: gene expression by L1000 assay

Increased expression (249):
XIC, CA2, ADM, COXFA4L2, RGS5, MNAT1, TPD52, ADIRF, MAGEA3, SLC38A1, CXCL9, GJA1, DCPH1, GCH1, DNAJA3, CENPE, IL32, GZMA, SLC39A14, ACD, LSM5, SPRR1B, PERP, CAV1, CCNC,
CSTA, CFD, SLC6A8, KRT6A, PLS3, CLDND1, DCK, SPINK1, KDM6A, SPRR1A, NHERF1, SLC16A1, STC2, ARNT2, CXCL14, KANK1, HACD3, MTUS1, DSG3, CXCL11, CADM1, SPRR2B, HK2, SLC30A1, TMEM176B,
DOCK9, NAT1, SLC2A1, H1-2, SCGB1D2, NTS, RBM34, DDX10, SCGB2A2, HACD2, CALML3, ITGA6, SMC1A, SULT1C2, NDRG1, HILPDA, CA12, TERF1, AIM2, ACKR3, LYZ, RNF128, FKBP4, CAV2, SLC31A2,
EGLN3, PTK2, LGALS4, JCHAIN, TMT1A, SLC22A5, GZMB, P2RY14, GMCL1, GSTA1, RFC5, AKR1C3, TAP1, POSTN, FGL2, SERPINA1, MMP2, PLEKHJ1, CLIC5, LUM, ORC1, GRK5, DDX21, TSPAN7, H2AC6,
RCN2, MYBL1, TCP1, KRT23, TMEM14A, PEX3, EAF2, HSPA6, OSTM1, CLEC2B, RGS13, CPE, PCNA, KIF18A, EDNRB, FGFR3, SPRR3, NCK1, CERS2, CA9, KRT14, RBM47, POLR3G, FBXO21, MRPL18,
CD40, FGFR2, ENAH, CTSV, PDGFD, EZR, CPB1, TGIF1, MXI1, ASPM, F2RL1, H2BC5, THBD, EPS8L2, SH3YL1, CANX, PKP2, AKR1B10, TRIB3, CCNG2, ALB, LYPLA1, HHEX, MAN2A1, LEF1,
MTCL1, THBS2, TGFA, DSG2, SUCLA2, DLG1, SLCO4A1, TCF4, KCTD9, LMBRD1, CHSY1, ABLIM1, COL14A1, ABHD3, FAM3C, GPX2, UMPS, CRCT1, LY96, TMEM70, RIDA, MAGEA12, TCEA1, KRT6B, RRAS2,
DDIT3, TRAPPC2, RAMP3, MAGEA4, ENOPH1, IFI27, PTHLH, CLU, SLC39A6, BID, SEL1L, ZDHHC13, HOXC6, PRMT3, CYB5R4, MT1X, ATP6V1C1, RAPGEF5, ASPN, DIPK1A, PFDN4, ASF1A, JAG1, FERMT1, MDFIC,
PHLDA1, PALLD, E2F2, ANXA2, HYOU1, CPT1A, TSPAN13, ARMC1, TP63, EXT1, PLS1, STX7, NIT1, GNAQ, NUP37, NDUFAF4, KRT13, TPD52L1, OSBPL10, CD58, ITSN2, ARHGEF3, CDS2, ANKRD10, CAAP1,
KLHL9, TMEM106B, SPP1, CYP26B1, COMMD10, ITIH5, BICD2, TMEM176A, RNF13, MKKS, RAB29, FOXO1, PIGB, TMEM50B, GDPD3, CD9, SWAP70, ARID5B, IGF2BP3, ANXA3, VPS28, MTX2, IL15RA, HMOX2

Decreased expression (250):
GNAS, RPS4Y1, LTF, PROM1, BASP1, MLF1, MLPH, KDM5D, IFI6, LGALS1, PITX3, TMC5, SPON1, MDK, RGS2, AGR2, NRIP3, MMP7, NPY, TCIM, DDX3Y, KRT7, ARID4A, IFIT1, SRC,
SERPINB6, RAMP1, SCG5, SMARCA1, EIF1AY, COLEC12, IFI44L, FOSB, EGR3, DDX11, ETFB, MGLL, ZFP36L1, ANXA6, EFHC2, PCP4, LGALS13, FBN2, AK1, PRUNE2, CDKN2A, CXCL8, LCP1, MOXD1, LCN2,
ZIC1, CYP1B1, PHYH, DNAJC12, NR4A2, APOD, NEFH, TBC1D8, MAP9, SCGB1A1, CKAP4, TSPYL5, LAPTM5, PEG3, FPGS, LGR5, HEY1, MAGED1, A2M, CLGN, CAPZB, IFITM3, TNC, IFI44, FAM114A1,
IRS2, P4HA1, SRPX, KCND3, NUPR1, EMX2, OXTR, NME5, CNR1, SYNM, PUF60, NEBL, DES, ISG15, MEIS1, IRX5, DUSP2, TUBA1A, ATP2B1, FJX1, PENK, PCSK1, NR4A3, PIK3R1, ASRGL1,
CPM, TFPI2, NXN, SNHG32, AQP4, PAMR1, TSC22D1, CX3CR1, SLC47A1, DLST, FOLR1, CACNB2, FAM171A1, FOSL1, RPS14P3, COL4A5, RAB13, BLTP2, SLC44A4, MSRB2, TSPAN8, TMEM231, OAS1, NAV3, DLK1,
SNAP25, PTN, TENT5A, MX1, GALNT7, CD52, ALDH1A3, ARMCX1, FOXJ1, REEP1, IER5, ZW10, HAMP, MAP1B, PTP4A2, ZNF432, TNFAIP3, BBOF1, TPST1, CLDN3, GABARAPL1, WLS, GPC4, SOX11, CXCL1,
ATXN1, GREB1, GFAP, RARRES1, KLF10, CLPX, DNALI1, CLDN4, CHI3L1, NBL1, TIMP4, SPA17, NPTX2, TGM2, BNIP3L, SASH3, NR2F1, ZBTB10, RGS10, RELB, SEPTIN9, CNPY3, CD300A, CYBRD1, SETMAR,
MYBPC1, SNX6, CHKB, FXYD6, ACTA2, CD59, G0S2, RPS6KA1, ADRB2, SRPX2, ZNF331, CSRP1, PADI2, MARCHF6, NCKAP1L, LAT2, BMERB1, GUCY1A1, RHOBTB3, SPRY4, CD83, OAS2, VWA5A, SEZ6L2, ATF3,
MAOA, EDNRA, PSMD3, CYBA, PEG10, CHN2, CREB3L1, RHOBTB1, BHLHE41, FTH1, DIRAS3, BIN1, ACTG2, NR1D2, ABCC3, PDLIM3, TNIK, SERPINF1, SIX2, DUSP10, PLAUR, UCHL1, UBE2L6, ERP29, DNAAF11,
RGS3, MSMB, HMGCL, SFTPA2, EFNB2, SORL1, BRINP1, ATP8A1, PAEP, APLP2, HOXB13, CP, JUNB, PRSS21, SH3BGRL, TGFBI, DRC8, SRGN, EFHC1, CYP27A1, YPEL5, DPYD, SEMA4C, DUSP6, ACTN2
